Gene set: CPC006 EFO27 6H-BRD-K92317137-10.0
Species: Homo sapiens
Database: Enrichr library LINCS L1000 Chem Pert
Set type: genes differentially expressed after treatment with a drug or compound
Resource: https://clue.io/

Up-regulated or higher (204):
PSMD9, PTK2B, COPZ2, HIC2, LOC644450, SORBS3, SLC30A3, GNAT1, ATP2C1, SLC14A2, CREB3L1, HIGD2A, ASXL2, ITFG2, DKK3, CYP51A1, PRKAG2, HNF4G, CPN2, ESR1, CIB2, BCLAF1, EN1, CORO1A, TNK2,
CASP1, FOXJ2, BMP10, CDC14B, PPP2R5C, ZNF586, ATP11A, CEACAM5, ATP6V1E1, HEMK1, HEBP1, KIF5C, AQP1, CCDC25, HOXA11, ALDH3A1, FBXL12, KRT4, TWF2, FAIM, CASP6, DERA, HLA-DRA, PLCB3, LHX2,
DNAI2, UTP14A, SZRD1, GABRB3, FAM184A, HLF, REEP5, ANKRD12, CACNA1I, CCL25, LOX, CLN3, ANXA2P2, AK2, ARHGAP33, CRBN, FZD3, URI1, CEP72, NOTCH1, POLD4, DYNC2LI1, BCL6, EPOR, CCND1,
IGHM, RBP3, CCKAR, FN1, SFI1, HSP90B1, ASIC2, LHPP, CAPN10, ATP1A1, IFNA2, MBNL3, KBTBD2, DSG2, GEMIN4, BBX, UBE3B, IKBKB, ARHGAP35, XYLB, TBXA2R, GYG2, FBL, HBB, ASPA,
ARHGAP28, ETHE1, NABP1, DHRS12, ANKRD36BP2, EP300, AHNAK, ATG9A, ATRAID, ARHGEF3, TMEM230, HIGD1B, ASMTL, GLRX3, APMAP, AURKA, ACTG1, MELK, ZC3H7B, TMCO1, CYP3A43, HDAC6, TCP10L3, EZH2, BMP8A,
PHGDH, LIMCH1, CST8, RBMX, CLDN15, APEH, PLS1, CCDC144A, PLP2, AICDA, SFN, BSPRY, ZNHIT2, VWA7, DICER1, PPIL2, NREP, ANKRD6, AP1M2, ERG, APBA1, OAT, PKP3, PIP4K2C, AMDHD2,
GTF2E2, APPBP2, LAP3, OR3A3, LST1, HSPH1, ATP2B2, CA12, B3GALT2, ARRB2, RAD50, CAV1, ARIH1, IGFBP1, C1orf35, ADH5, C1QB, CDC40, MPIG6B, ZNHIT6, KERA, COL1A1, NPR2, CCR9, ANXA2P1,
PNLIPRP2, CCHCR1, ARMC1, NQO2, PPP2R5B, CD44, GPR22, C1QA, DMWD, CNIH4, HLTF, CNPY2, PPP2R5D, ANKRD10, COMT, REG1CP, APOE, RFC5, SIRT3, KIR2DS3, ZNF783, CAPZA2, GLP2R, EDEM3, SLC26A1,
ARID4A, CALM3, MYOZ2, AKAP8L

Down-regulated or lower (54):
- OGT (O-linked N-acetylglucosamine (GlcNAc) transferase)
- CD7 (CD7 molecule)
- BRAP (BRCA1 associated protein)
- IARS2 (isoleucyl-tRNA synthetase 2, mitochondrial)
- DBN1 (drebrin 1)
- HIF1AN (hypoxia inducible factor 1 subunit alpha inhibitor)
- ITIH4 (inter-alpha-trypsin inhibitor heavy chain 4)
- PSME2 (proteasome activator subunit 2)
- NR3C2 (nuclear receptor subfamily 3 group C member 2)
- BARX2 (BARX homeobox 2)
- HILPDA (hypoxia inducible lipid droplet associated)
- C9 (complement C9)
- JMJD6 (jumonji domain containing 6, arginine demethylase and lysine hydroxylase)
- ID3 (inhibitor of DNA binding 3)
- PPFIBP2 (PPFIB scaffold protein 2)
- ID4 (inhibitor of DNA binding 4)
- IDS (iduronate 2-sulfatase)
- RETREG1 (reticulophagy regulator 1)
- CXCR5 (C-X-C motif chemokine receptor 5)
- FGFR2 (fibroblast growth factor receptor 2)
- COPB2 (coat protein complex I subunit beta 2)
- HNRNPC (heterogeneous nuclear ribonucleoprotein C)
- FOLH1 (folate hydrolase 1)
- ARAP3 (ArfGAP with RhoGAP domain, ankyrin repeat and PH domain 3)
- ENPP4 (ectonucleotide pyrophosphatase/phosphodiesterase 4)
- AGXT (alanine--glyoxylate aminotransferase)
- IDH3G (isocitrate dehydrogenase (NAD(+)) 3 non-catalytic subunit gamma)
- GZMK (granzyme K)
- HESX1 (HESX homeobox 1)
- UBE3C (ubiquitin protein ligase E3C)
- ARHGEF10 (Rho guanine nucleotide exchange factor 10)
- DAXX (death domain associated protein)
- H2AC8 (H2A clustered histone 8)
- PIN1 (peptidylprolyl cis/trans isomerase, NIMA-interacting 1)
- LPGAT1 (lysophosphatidylglycerol acyltransferase 1)
- ZC2HC1C (zinc finger C2HC-type containing 1C)
- CASP3 (caspase 3)
- OXCT1 (3-oxoacid CoA-transferase 1)
- ARMC8 (armadillo repeat containing 8)
- ACOT7 (acyl-CoA thioesterase 7)
- GUCA2B (guanylate cyclase activator 2B)
- IL20RA (interleukin 20 receptor subunit alpha)
- CD6 (CD6 molecule)
- STAT5B (signal transducer and activator of transcription 5B)
- CCL8 (C-C motif chemokine ligand 8)
- EGFR (epidermal growth factor receptor)
- ACKR2 (atypical chemokine receptor 2)
- JADE2 (jade family PHD finger 2)
- DTX2 (deltex E3 ubiquitin ligase 2)
- ELAVL1 (ELAV like RNA binding protein 1)
- ARL1 (ARF like GTPase 1)
- ASB1 (ankyrin repeat and SOCS box containing 1)
- GMNN (geminin DNA replication inhibitor)
- EED (embryonic ectoderm development)
